Set: BRD-K85013741_-666_HEPG2_6.0_h_10.0_um
Species: Homo sapiens
Database: Harmonizome dataset LINCS L1000 CMAP Signatures of Differentially Expressed Genes for Small Molecules
Set type: small molecule perturbation
Association: gene-small molecule associations by differential expression of gene following small molecule perturbation
Measurement: gene expression by L1000 assay

Increased expression (34):
- KCNJ15 (potassium inwardly rectifying channel subfamily J member 15)
- DHRS2 (dehydrogenase/reductase 2)
- CASP7 (caspase 7)
- ERGIC2 (ERGIC and golgi 2)
- CLIC4 (CLIC family member 4)
- TBL1X (transducin beta like 1 X-linked)
- PURA (purine rich element binding protein A)
- CAPN3 (calpain 3)
- GOLGA8A (golgin A8 family member A)
- VCAM1 (vascular cell adhesion molecule 1)
- NPC2 (NPC intracellular cholesterol transporter 2)
- OXTR (oxytocin receptor)
- HACD3 (3-hydroxyacyl-CoA dehydratase 3)
- IL6ST (interleukin 6 cytokine family signal transducer)
- KANK2 (KN motif and ankyrin repeat domains 2)
- EIF2S3 (eukaryotic translation initiation factor 2 subunit gamma)
- DUSP22 (dual specificity phosphatase 22)
- ASAH1 (N-acylsphingosine amidohydrolase 1)
- SLC16A6 (solute carrier family 16 member 6)
- MBOAT7 (membrane bound acylglycerophosphatidylinositol O-acyltransferase MBOAT7)
- FAM30A (family with sequence similarity 30 member A)
- ENPP1 (ectonucleotide pyrophosphatase/phosphodiesterase 1)
- SLC2A10 (solute carrier family 2 member 10)
- IFITM1 (interferon induced transmembrane protein 1)
- TESC (tescalcin)
- FOLR1 (folate receptor alpha)
- MSMO1 (methylsterol monooxygenase 1)
- GREB1 (growth regulating estrogen receptor binding 1)
- 1060P11.3
- KRT19 (keratin 19)
- TNFRSF10B (TNF receptor superfamily member 10b)
- BST2 (bone marrow stromal cell antigen 2)
- RAD51C (RAD51 paralog C)
- TBC1D4 (TBC1 domain family member 4)

Decreased expression (65):
- GRIA2 (glutamate ionotropic receptor AMPA type subunit 2)
- H1-10 (H1.10 linker histone)
- TCF4 (transcription factor 4)
- GPM6B (glycoprotein M6B)
- CXCL9 (C-X-C motif chemokine ligand 9)
- SORBS2 (sorbin and SH3 domain containing 2)
- ASRGL1 (asparaginase and isoaspartyl peptidase 1)
- BMP2 (bone morphogenetic protein 2)
- SOX11 (SRY-box transcription factor 11)
- CIAPIN1 (cytokine induced apoptosis inhibitor 1)
- BEX1 (brain expressed X-linked 1)
- INSM1 (INSM transcriptional repressor 1)
- JAG1 (jagged canonical Notch ligand 1)
- IGHM (immunoglobulin heavy constant mu)
- TM4SF1 (transmembrane 4 L six family member 1)
- VPS28 (VPS28 subunit of ESCRT-I)
- HDAC9 (histone deacetylase 9)
- OLFM4 (olfactomedin 4)
- DUSP6 (dual specificity phosphatase 6)
- OPHN1 (oligophrenin 1)
- CAV1 (caveolin 1)
- ADH1B (alcohol dehydrogenase 1B (class I), beta polypeptide)
- TMEM45A (transmembrane protein 45A)
- LIMCH1 (LIM and calponin homology domains 1)
- KRT81 (keratin 81)
- DUOX2 (dual oxidase 2)
- TFPI2 (tissue factor pathway inhibitor 2)
- CRABP2 (cellular retinoic acid binding protein 2)
- MYBL1 (MYB proto-oncogene like 1)
- LYZ (lysozyme)
- LEFTY1 (left-right determination factor 1)
- CCN2 (cellular communication network factor 2)
- HBB (hemoglobin subunit beta)
- FHL1 (four and a half LIM domains 1)
- CLC (Charcot-Leyden crystal galectin)
- MT1E (metallothionein 1E)
- STC1 (stanniocalcin 1)
- AZGP1 (alpha-2-glycoprotein 1, zinc-binding)
- EEF1A2 (eukaryotic translation elongation factor 1 alpha 2)
- EPN2 (epsin 2)
- ADAMDEC1 (ADAM like decysin 1)
- CAV2 (caveolin 2)
- NPTX2 (neuronal pentraxin 2)
- EPAS1 (endothelial PAS domain protein 1)
- TLR4 (toll like receptor 4)
- MMP2 (matrix metallopeptidase 2)
- RTN1 (reticulon 1)
- CFD (complement factor D)
- CHAC1 (ChaC glutathione specific gamma-glutamylcyclotransferase 1)
- CRABP1 (cellular retinoic acid binding protein 1)
- XIST (X inactive specific transcript)
- IGFBP7 (insulin like growth factor binding protein 7)
- PTPRK (protein tyrosine phosphatase receptor type K)
- RGCC (regulator of cell cycle)
- CTBP2 (C-terminal binding protein 2)
- TWIST1 (twist family bHLH transcription factor 1)
- ARL4C (ARF like GTPase 4C)
- MT1H (metallothionein 1H)
- MT1F (metallothionein 1F)
- JCHAIN (joining chain of multimeric IgA and IgM)
- CASP1 (caspase 1)
- PCSK1 (proprotein convertase subtilisin/kexin type 1)
- ZNF423 (zinc finger protein 423)
- SDC2 (syndecan 2)
- IGFBP2 (insulin like growth factor binding protein 2)
